Organism: Homo sapiens
Source: Harmonizome dataset CMAP Signatures of Differentially Expressed Genes for Small Molecules
Set type: small molecule perturbation
Association: gene-small molecule associations by differential expression of gene following small molecule perturbation
Measurement: gene expression by microarray

Increased expression (98):
BLZF1, MRAS, UBAP1, RGS14, PPP2R5B, AKAP8L, PTAFR, GPR161, BMP8B, UBE3A, STK24, IMPG2, PLXND1, ZSCAN2, ZNF778, MLANA, IL1B, COL6A1, GAP43, TECPR2, CFLAR, WFDC2, EGFR, BRF1, GJA9,
CCNK, SAYSD1, KLF13, XYLB, NRSN2, TNFRSF25, TNS1, MINK1, KRT16, MACF1, MADCAM1, VASH2, F5, PPARA, CHKB, ZSWIM8, LIN7A, STAT5B, EPM2A, TTC28, ARTN, PIM2, MZF1, DGKB, SLC5A3,
N4BP2L2-IT2, SNCA, ZNF783, PGAP1, BCO1, RIPOR1, FEZ2, UBOX5, PRKCE, SLC66A1, SAFB, WNK1, ISL1, ERAP1, E2F2, WIZ, GSAP, AKT3, SMG5, SRSF5, RBP4, MMP19, GPR15, COX6A2, LOXL3,
RBKS, WDR62, EFNB3, RTEL1, CALD1, CCDC71, PCDHA9, FGF22, PAX9, PLIN2, CHRNA10, IL6R, PTHLH, HERC4, PER3, EFNA3, NDRG2, TRMT9B, CLBA1, N4BP1, DDR1-DT, TMPRSS2, PDLIM5

Decreased expression (98):
- PELI1 (pellino E3 ubiquitin protein ligase 1)
- MDM4 (MDM4 regulator of p53)
- HLA-J (major histocompatibility complex, class I, J (pseudogene))
- AP5S1 (adaptor related protein complex 5 subunit sigma 1)
- IFI6 (interferon alpha inducible protein 6)
- PLEKHA6 (pleckstrin homology domain containing A6)
- CCDC69 (coiled-coil domain containing 69)
- TTC33 (tetratricopeptide repeat domain 33)
- MACROH2A2 (macroH2A.2 histone)
- SLC16A2 (solute carrier family 16 member 2)
- ZFP30 (ZFP30 zinc finger protein)
- GATA4 (GATA binding protein 4)
- LCP1 (lymphocyte cytosolic protein 1)
- CENPC (centromere protein C)
- IDI2-AS1 (IDI2 antisense RNA 1)
- EDEM1 (ER degradation enhancing alpha-mannosidase like protein 1)
- ANO10 (anoctamin 10)
- ANKRD36 (ankyrin repeat domain 36)
- CYP2B7P (cytochrome P450 family 2 subfamily B member 7, pseudogene)
- DOCK1 (dedicator of cytokinesis 1)
- BCL9 (BCL9 transcription coactivator)
- SEMA4A (semaphorin 4A)
- BGLAP (bone gamma-carboxyglutamate protein)
- PTPN6 (protein tyrosine phosphatase non-receptor type 6)
- KCNK15 (potassium two pore domain channel subfamily K member 15)
- LIME1 (Lck interacting transmembrane adaptor 1)
- RALGPS1 (Ral GEF with PH domain and SH3 binding motif 1)
- SMPD2 (sphingomyelin phosphodiesterase 2)
- STIM1 (stromal interaction molecule 1)
- PRELID3A (PRELI domain containing 3A)
- CYP27B1 (cytochrome P450 family 27 subfamily B member 1)
- RASSF8 (Ras association domain family member 8)
- CILK1 (ciliogenesis associated kinase 1)
- IRF6 (interferon regulatory factor 6)
- RPAP1 (RNA polymerase II associated protein 1)
- ZNF665 (zinc finger protein 665)
- ZNF675 (zinc finger protein 675)
- TRIM5 (tripartite motif containing 5)
- PPP1R3C (protein phosphatase 1 regulatory subunit 3C)
- STMN3 (stathmin 3)
- ISG20 (interferon stimulated exonuclease gene 20)
- QPCTL (glutaminyl-peptide cyclotransferase like)
- GPR27 (G protein-coupled receptor 27)
- ELAVL3 (ELAV like RNA binding protein 3)
- CCDC134 (coiled-coil domain containing 134)
- MICAL3 (microtubule associated monooxygenase, calponin and LIM domain containing 3)
- HOXC8 (homeobox C8)
- TCHH (trichohyalin)
- H2AC15 (H2A clustered histone 15)
- ZDHHC11 (zDHHC palmitoyltransferase 11)
- CSF1R (colony stimulating factor 1 receptor)
- AUTS2 (activator of transcription and developmental regulator AUTS2)
- CRYBB2P1 (crystallin beta B2 pseudogene 1)
- NOTCH1 (notch receptor 1)
- DAPP1 (dual adaptor of phosphotyrosine and 3-phosphoinositides 1)
- PDK1 (pyruvate dehydrogenase kinase 1)
- ZBTB22 (zinc finger and BTB domain containing 22)
- THNSL1 (threonine synthase like 1)
- SDC3 (syndecan 3)
- SLC38A12 (solute carrier family 38 member 12)
- GSTA4 (glutathione S-transferase alpha 4)
- RGS2 (regulator of G protein signaling 2)
- EHMT1 (euchromatic histone lysine methyltransferase 1)
- MTERF4 (mitochondrial transcription termination factor 4)
- NECAB3 (N-terminal EF-hand calcium binding protein 3)
- OSMR (oncostatin M receptor)
- PODXL2 (podocalyxin like 2)
- PCDH12 (protocadherin 12)
- SCAI (suppressor of cancer cell invasion)
- MAST3 (microtubule associated serine/threonine kinase 3)
- TMEM53 (transmembrane protein 53)
- PLA2G4C (phospholipase A2 group IVC)
- POTEKP (POTE ankyrin domain family member K, pseudogene)
- PCDHGB5 (protocadherin gamma subfamily B, 5)
- NNAT (neuronatin)
- FLRT3 (fibronectin leucine rich transmembrane protein 3)
- VN1R1 (vomeronasal 1 receptor 1)
- HNRNPA3P1 (heterogeneous nuclear ribonucleoprotein A3 pseudogene 1)
- PRICKLE3 (prickle planar cell polarity protein 3)
- TH (tyrosine hydroxylase)
- LYPLA2P1 (LYPLA2 pseudogene 1)
- GAMT (guanidinoacetate N-methyltransferase)
- TNS2 (tensin 2)
- TRIM25 (tripartite motif containing 25)
- HDAC7 (histone deacetylase 7)
- RIGI (RNA sensor RIG-I)
- NIPAL2 (NIPA like domain containing 2)
- ZNF254 (zinc finger protein 254)
- SLC8B1 (solute carrier family 8 member B1)
- MEFV (MEFV innate immunity regulator, pyrin)
- UBQLN4 (ubiquilin 4)
- SYT17 (synaptotagmin 17)
- DCAF10 (DDB1 and CUL4 associated factor 10)
- R3HCC1L (R3H domain and coiled-coil containing 1 like)
- OSGIN1 (oxidative stress induced growth inhibitor 1)
- ADPRM (ADP-ribose/CDP-alcohol diphosphatase, manganese dependent)
- NDST2 (N-deacetylase and N-sulfotransferase 2)
- SMR3A (submaxillary gland androgen regulated protein 3A)

Set: butirosin-6779
